ROBO3
Homo sapiens, Enrichr library LINCS L1000 CRISPR KO Consensus Sigs

Set type: genes differentially expressed after knockdown, knockout, mutation or overexpression of the named gene
Resource: https://maayanlab.cloud/sigcom-lincs/#/Download

Up-regulated or higher (243):
KRT14, RND3, MRPS28, COX5B, COX7B, CLDND1, POPDC3, CLU, KRT6B, SEC61B, CD59, LGALS3BP, GOT1, GOLT1B, CALML5, COG2, CRK, HEATR1, TCN1, ESD, DEFB1, BTG1, OASL, SERPINB2, ARPC3,
TARP, CD58, S100A9, IFIT3, DAZAP2, SLC38A2, IRF9, ZNF430, MOB4, TNFRSF12A, GNE, FAU, PPID, SPRR1A, ANG, DCN, TMEM45A, ACTA1, PTGES, WBP1L, CHPT1, CD82, LTF, KRCC1, COX6B1,
GGH, CLIC5, AZGP1, PDCD4, GAS1, CCL21, MRPS16, GLTP, SAR1B, DRC9, KLK6, IL15, CREB3L1, DYNLL1, C1S, WFDC2, TMED9, MINPP1, WASHC4, TUBB2A, GLOD4, ALCAM, RELN, EAPP, IFIT5,
ADH5, PRDX2, SPINK5, CHMP5, SMPDL3A, CRBN, DYNLT3, CCN2, SELENOW, PHF11, ADH1C, PSAP, GABRP, NT5C2, SSR4, EIF5A, ARG1, FZD7, HSD11B1, ELF1, PIGR, CKS2, USP7, OAS1, ALG5,
CA2, SRD5A1, CRABP1, SLC12A2, SERF2, GSTO1, GLUD1, KRT10, YIPF5, PERP, S100P, MT1X, SPRR1B, FGFBP1, HIGD1A, TNC, GABARAPL2, MX1, OAS2, FXYD3, MYBPC1, RPS25, TSPAN31, CEACAM5, ISG20,
FABP5, MT1E, FDX1, ATP10B, UQCRH, ATP5MG, CGRRF1, NCOA4, CEMIP, HMGCS2, RPP30, ATP5PD, IFITM1, FLG, PUF60, ZNF281, SERPINB8, SERPINB7, PTPRZ1, DSG1, ARHGEF12, CHI3L1, PCM1, CD52, RETREG3,
CRABP2, TXN, SAT1, NRBF2, SLPI, HSBP1, NDUFS4, ARL3, LST1, MB, ISG15, RPL36, RPS27L, CCL20, BPIFA1, HERC6, RPL26L1, LGALS3, STN1, KRT23, LAMTOR3, JMJD6, C1R, SCGB2A1, SLC16A1,
TMEM59, MT1HL1, NAT1, PTPRN2, PGAM1, CYP2C18, KLK10, IFIT1, RPS17, NR2F2, CDC37L1, MED6, GAPDH, SMARCD3, ERLIN1, TRIM29, C9, SCGB2A2, DNAJB9, GHITM, LSM1, CSTA, PSMB10, TM9SF3, DSE,
KLF6, UGT2B4, KRT5, TANK, ABHD6, CXCL12, AVPI1, TCTN3, EEF1B2, BAALC, ANAPC10, MT1H, IFI27, IFI44L, TSPAN6, ATP6V1G1, PI3, MYDGF, LPAR1, CHL1, OXTR, YAF2, KRT15, MAP1LC3B, SELENOP,
IFI6, FKBP2, OAT, UQCRQ, MUC5B, PTX3, APOC1, SRSF5, ATF3, NMI, CA12, NDUFB8, ATG12, CNIH1, AQP3, ERGIC2, S100A14, LCN2

Down-regulated or lower (243):
PHF10 CTSZ KRT19 AKR7A2 MLPH ARHGDIA CXCL9 USP48 ESPL1 SERPINI1 HLTF PI4KA IDO1 LOXL2 LIMCH1 WWC3 PROM1 GALC SPINT2 MAP7 ADO PNKP SFRP1 PCP4 FASN
LRP2 AKR1C3 BCAM CBX6 PRKCA MAN2C1 RPS4Y1 UBR4 CBS CDC42BPB AGR2 OGN ADAM9 SPRY1 DGKZ RHOBTB3 SLC27A3 ADAMTS1 STC1 FXYD2 SLC25A36 EPCAM DVL1 GPC3 TM4SF1
FAM13A LAMP5 DCHS1 MN1 NID2 LGALS2 AEBP1 MAP3K11 CACNA2D2 DHRS2 MRTFB COL9A2 CUX2 TRIM44 ARID1A SPATA20 SMARCA1 MAGEA3 FGFR3 CKB ESM1 SEMA3C MICAL2 TARDBP MYH11
PTGER4 MPRIP MAGEA12 WASF2 SLC12A7 MYO5C ZNF423 MECOM CSAD TNK2 TNIP1 EIF4G3 RIPK4 KIAA0930 VWF AHR SOBP RGS5 GALNT14 ADGRF5 ESYT1 MACF1 LAMB1 SLC4A2 LMO3
WWTR1 CASP10 CA9 ADARB1 PTGIS SOX13 RHOBTB1 PDE10A ITPK1 CBX1 PITPNC1 KCNJ16 BCR MINK1 DAPK1 IGSF3 MTCL1 PXDC1 G6PD PIEZO1 CHST2 GOLGA8H EZR SIDT2 SNX10
PFN2 MEIS2 KANK2 SLC7A7 FARP1 GSDME REG1A POSTN NETO2 COL4A5 PHIP PODXL NAA40 POLG2 DPP4 INTS1 SPRY4 RNF144A BTBD3 AGRN FN1 CD2AP CPE SMARCA4 ACKR3
PLXNB2 RUBCN CDKN2C ERAP2 ST18 NPLOC4 PRAME RERE CSGALNACT1 PMP22 PFKP IARS2 MAST4 OSBPL10 TFPI2 COL18A1 PEG10 FOXM1 FRY GUCY1A1 CD93 NCOR2 GNG11 SMYD3 MGP
APOLD1 PFKL LPCAT1 ADCY1 TBC1D16 WSB1 MTA1 PKN1 HPCAL1 SLC3A1 P3H2 PLAAT3 KRT18 PKD2 SLC25A1 GGT1 LAMC1 MBOAT7 ANGPT2 MAGEA6 SLC2A4RG HIC2 ZSCAN18 PTK2 VAMP2
PRKD3 TULP4 ZNF512B SRGN COL4A6 MAOA TIMM22 GTF2IRD1 RNF128 EFHD2 LAMA5 SLC6A8 ZFP36L1 KPNB1 COL1A2 NCKIPSD JADE2 TLN1 DNMT1 ANKRD36 TGM2 HMGN3 ARG2 LGR5 PLXNA1
ATP13A2 DENND4B MAGED1 IGF2BP3 MARCKSL1 PTP4A3 PLCB3 AURKB ZNF83 CCDC88A PNMA2 DNMT3A STON1 AMDHD2 ERBB4 ALDH1A2 TCIRG1 FABP4
